# Genes Up-Regulated In Cerebellum Of WT Mice Compared To Atxn1[82Q] KI Mice GSE114815

Organism: Homo sapiens
Source: Enrichr library HDSigDB Human 2021
Set type: gene signatures collected for Huntington's disease research
Resource: https://www.hdinhd.org/

Genes (1879):
AKAP6, KIFC2, GPM6B, KDR, TNIP1, MATK, B3GAT1, COX4I2, TMEM198, UBL3, CYB5B, EBNA1BP2, SATB2, SEZ6L, SAMM50, TRAPPC5, SDC2, SPIRE2, BRI3BP, EPN2, BZW2, ANO8, FOXP4, HPCA, GSTM5,
NOP10, DCUN1D2, SGSM3, SEC61A1, BCL2L2, TDRKH, CTHRC1, TRHR, ABHD3, POLR2L, CMTM7, EPHB3, STIL, MTSS1, ELMO1, TMSB10, MTSS2, PSMC3, FAM220A, PPP1R14B, ALKBH5, MROH1, TSPOAP1, RABEP2, ALG3,
SLC38A8, MAP4K2, SLC35F1, HBQ1, CAMK2A, KHDRBS2, SPCS3, PGAP3, FCHSD1, RDH13, GPR37L1, MGAT4B, KCNMA1, RNF146, COL9A2, SV2C, GCKR, PRKCI, AIFM3, SCCPDH, KAT14, CD28, PTCH2, RHOD, PAFAH1B3,
OCIAD2, NME2P1, TRPM2, ZNF385C, SLC9A6, GPRIN1, FOXS1, CIB2, KCTD1, ZFAND3, NDUFAF3, GPC4, ATRNL1, NCALD, GTPBP3, SPRY1, ASB4, FAM117A, LRP11, RASAL1, TMEM132A, SH3BP1, MRPL49, ETV4, ARHGEF3,
CDH18, ANKRD33B, SAMD1, KCNH3, PCDHAC2, VPS9D1, FBXL22, SLC25A22, SHISA9, NME2, COA3, TCEAL3, UBC, MTOR, MPRIP, CCDC194, BRSK2, GRM1, NUBP2, PRDX5, LYNX1-SLURP2, HES3, MRPS25, SFRP1, NACC1,
HSPB8, CYFIP2, LRP8, CLEC2L, ZDHHC8, DCT, MICOS10, ASIC1, TDO2, EPN1, HBEGF, ZFP90, CSRNP2, AK5, MBD4, PDCD5, PMVK, ATP6V1G2, USF2, SLC31A2, UQCC2, NDUFS7, CDR2, SLC20A1, PPM1J,
CLUH, CTSV, KCNC3, FBXL14, IFT57, RBM19, DPP10, MRPL45, SGSH, CARMIL2, PGAM1, EMC6, BSG, TSPAN14, ZFYVE9, TMEM198B, HSPA12A, LDHA, ARHGAP6, INPP5A, RPN2, ATXN7L3, PRRT1, CABP2, CNTN3,
DGCR2, F11R, SCG5, ZCCHC18, ITGA3, FGF9, NT5E, COL6A3, IDH3G, RTN4, ITGB6, TMEM164, GRIA1, YWHAH, H2AC4, LRRK2, IL22, PXN, CASP9, TG, PIAS4, NOG, PCSK6, CTBP1, MGST3,
AGAP2, KLC1, JAML, DAP, PARK7, CCDC92, TDP1, ABCA3, SPTSSB, P4HA2, SEMA4G, CYP51A1, SERF1B, KLC2, SYNGR1, SH3GLB2, FAR2, H2AC8, CDC42SE2, TMEM70, TUSC3, GPX1, PROCA1, MRPL12, TMEM205,
TAFA3, PHC2, ADAMTS1, GPR180, UBE3B, OAZ1, PELI3, GNAI1, ST6GALNAC6, FEZ2, TMPRSS2, ZFPM1, HMCN1, ACOT13, TM7SF2, NDUFB4, SMIM29, ASPNAT, ARL6IP4, SPOCK2, TNC, ABHD16A, PI4K2A, DAB1, FBXL7,
MIR124-1HG, SVOP, NSG2, AREL1, PHTF2, SCN1A, SYNDIG1, IPO4, FXR2, MZT2B, IL4R, AQP6, CDH4, PCDH9, MFHAS1, FBXL21P, CORO1B, ATG12, UQCRC1, ADAMTS3, NECTIN2, GRIK4, INPP5J, COA5, CLDN5,
ZBTB7A, CORIN, PET100, NEXN, SPPL2B, DYRK3, MAST1, ATP5MG, GNG13, LSM11, SIRAL2, AJM1, BMP8B, NT5M, TMEM123, CAMTA2, CACNB2, UBE2S, SYCP1, ALDOC, THY1, HIGD1A, PEPD, UBAC1, CRACDL,
CCDC85C, EDA, PCSK1, GAS7, NAA38, CRYL1, SRPRA, NEGR1, NOTUM, DYM, RBP7, GRK5, NDUFS3, CAMK2N2, ABLIM2, PDRG1, GPR26, SLC1A6, LNX1, FBRSL1, CYP27A1, ATP6AP1L, FOS, PRAF2, SLC17A7,
PTPN4, LARGE1, GSTM2, ADRA2B, VAPA, CCM2, RILPL2, TMEM59L, MAP2K1, AK6, MAPRE2, MAN1C1, USP28, CHN1, APIP, HMGCS1, G6PD, SENP2, ROBO2, MARCHF9, RPH3A, GPR137, ZNRF1, ATP2A2, MTUS2,
AP2S1, ZNF593OS, SCN1B, SLC25A29, SLC9A3, MORN4, PICK1, TRIB2, IGFBP3, VPS29, GOT2, NDUFB8, RALA, FGD3, SPNS2, MPDZ, CTTNBP2, GRID2, GDPD1, TIMM23B, MINK1, ELFN2, PLPP6, SPATA6L, INSIG1,
BTD, CALM1, FAM107B, OBSL1, GRIA4, CKMT1B, DCAF5, TOLLIP, NDUFA8, PDLIM7, ZNF106, TOMM7, F2R, ACTR3B, FAM89B, B4GALNT3, ERP29, NINJ1, NAPA, COG4, LMO2, PKIB, CD70, MCC, HAPLN4,
INSIG2, ABCD2, HPCAL1, SVEP1, WNK2, FZD4, RD3L, HK2, KCTD17, SHH, NADSYN1, TRIOBP, PDE2A, KCTD10, CHPF, NWD2, ADAM11, HOPX, TPM3, SMAD3, SCN4B, COL2A1, SPIRE1, TSPYL6, PIANP,
PPP5C, PAQR7, LLGL1, TLCD1, LATS2, GLG1, STIM1, SHANK2, POLR2C, REEP2, TSHZ2, PPP1R17, NPTX1, BLCAP, DGKB, USPL1, TSPAN17, PITPNM3, ARID1B, EIF4G1, DHCR24, RHBDL1, ADGRB3, COX6B2, SPACA9,
NCS1, PREX1, ZBTB46, MLEC, GNB1, SCRT1, FUT2, PDP2, WNT16, IFITM10, SSBP4, DLK1, STAP2, ARFIP2, TRIM46, ATP6V1D, RASGRP2, MAEA, NPY, BOK, MRPS34, FZD10, LDLR, LY96, ZDHHC23,
PRRT4, NARF, GRTP1, TUBB2B, ATP2B2, PLCB3, EDF1, RELL2, TRAF4, TRMT61A, CLDND1, HIPK3, MPP3, ACTL6B, GEMIN7, KCNA4, GNPAT, TMEM259, FAM222B, PSD3, PDZRN3, CNST, TGFB2, MLPH, NDUFA11,
RASL11B, PTGER2, RABL6, PGAM4, NELL2, ZNF771, CDC42EP4, ATG2B, CDK5R1, NINL, SYNGAP1, DPF1, MAP3K10, LMTK2, CDK5R2, SCAMP3, STRA6, TBC1D22A, TRAF1, FHIP1A, ATP5MGL, COPE, KIF17, LRCH1, PTDSS2,
SPAG1, EBP, DHDDS, BCL7A, TMTC1, FLRT3, KLHL29, RNF19B, SAMD14, RAB43, PIP4K2C, RGS8, TUB, FSTL4, FAM107A, TIMM13, GRB2, CDR2L, TTL, VAPB, DCTN3, CCK, UBASH3B, SLC16A6, FKBP1A,
LRRN3, FBXO17, SKOR2, SLC25A12, KIAA1191, MMP17, SPHK1, RAD23A, LRRC45, AKT2, CKAP4, RPL28, FITM1, TIMM10, TMEM250, TSNAX, WLS, MFAP3L, GPR135, FBXL16, DOK6, FBLN7, KATNB1, ACP6, ANKRD6,
ZCCHC12, EN1, ZMAT3, CAP2, PSMG2, WEE1, FAM43A, CNNM1, TRABD2B, CBX6, SDF2, GRIA3, TIGD5, JTB, LRFN2, HAS3, FAM124A, DBNDD2, CFL1, MFAP2, RXRB, TRAPPC6B, MRPS11, CAPN10, GET3,
TMED8, CYP46A1, MIGA2, BIRC2, BECN1, EHMT2, SH2D4B, ADAMTSL2, VEGFA, ARHGAP32, PEX26, TRAF2, PRKAB2, INPP5E, THOP1, PTCH1, PGS1, STRAP, EPS8L2, YIPF3, ATP5PO, DYSF, ISCA1, RNF41, ARL3,
PDCL, FOXK2, DIPK1B, GPR63, SEPTIN4, ANKS1B, B9D2, APLP2, RPUSD1, ZNF280B, ABHD17A, TNFRSF10D, ACVR1B, PLPPR5, NUMB, SUSD6, DNAL4, WNT3, ELOB, CEP104, GFOD1, TBC1D9, NAB2, VAMP2, CHRDL1,
LYNX1, UBA52, CACNA1A, PTCHD4, RYR1, MYPOP, ATP13A2, MREG, DPY19L3, ASB11, NXT1, WHR1, ZDHHC7, PPP3CB, ARF5, RNF115, ZDHHC24, TSPAN5, ATP5F1EP2, NLRP10, SLC12A5, SNPH, FGF7, ALAD, PTPRM,
RTN2, COX7A1, ATP6V0B, PIP5K1C, RNF26, NRSN2, RGL3, MAZ, CDK20, POM121C, CRLF1, TRIO, TJP3, NLK, AGFG1, RAB11FIP4, DPP8, AKAIN1, ZNF219, SLC13A5, PCDH20, TSPYL1, POM121B, GCC1, CPSF4L,
RTN1, ACOT2, MIEF1, CA8, PDE5A, PLK5, KCNK12, UQCRQ, PPP1CA, PARP6, KNDC1, SELENOM, ASPH, LANCL1, CLMN, DCTN1, ORAI1, SAP30, PSMD8, GRID2IP, RALY, SYBU, CHST7, NR4A1, UQCR11,
SLC4A10, MYOF, DYNC1I1, LSM4, DNAJA4, TMA7, MAPKAPK2, HAGH, DNAJC16, RIPOR2, AAAS, THSD7A, CKMT1A, IL15, CUL2, ABCC8, HSPA12B, NSF, PDHX, DAGLA, AMIGO1, PARP1, TAC4, TMEM63B, CGRRF1,
NOL4, GDF11, TRIM37, RAP1GAP, PRMT7, DIPK2A, ARPC5L, TRIM44, SLC66A2, MT-ND5, RHOU, ARMCX2, RBFOX2, KLHL25, RNF8, SMAP2, PLA2G4E, CDC34, SMPX, SLC39A7, LAMB1, ANKRD40, FRRS1L, DIPK1A, RNF182,
ZBTB17, ITPKA, LINGO4, NAT8B, PLPPR2, CHMP4B, CEP126, ATP6AP1, SH2B2, MUS81, GRIN1, ENO2, DLG2, EMC4, MYO15A, NME7, STXBP2, FAM131B, RGS3, NSDHL, PCDHAC1, BTBD17, MZT2A, PRKAR2B, IMPDH1,
GAS2L3, ZMYND10, TSPO, ST18, ZEB2, CMYA5, HDAC11, MED8, PIN1, ANKRD13D, MAP6D1, OSTN, TFRC, BCL2L1, SEMA6B, ECE1, SLC25A1, CREG1, LRRC20, DUS3L, BSPRY, STOML1, TRIB1, DNAJC5, TNFRSF10B,
AKIRIN1, MPZL3, CUTA, SLC8B1, SYS1, NECAB2, RAN, ATF6B, SMS, SGPP2, IL17RE, PRMT8, OAZ2, MIF, PEX5, UMAD1, UBE2M, HMG20B, SLC12A3, GABARAPL2, PCMT1, CALM2, DENND10, PTPRR, TM2D1,
CAPN15, NHSL3, GNAL, MYO18B, LDLRAP1, SMARCA4, RSPO3, TMUB2, GNAZ, SVIL, FAM20C, SYTL1, ABCC12, IRX3, CCDC74B, SPAG5, TH, TM6SF1, TPM2, GFOD2, TCEAL5, ARFGEF1, FAIM2, PPARD, ZFAND2B,
GON7, GRIK1, ARHGAP26, DCUN1D5, ARHGAP5, DMRTB1, POMGNT1, FAM217B, GLA, FBXW5, NACC2, RITA1, NDUFS2, EPHB4, COX6B1, METRN, MLIP, IFT20, GDI1, SLC38A10, HIGD2B, GAL3ST3, VPS26B, MPV17L2, AMPD2,
MYBPC1, SLC6A6, ZNF341, GARNL3, SUMO3, ZDHHC3, TNFRSF10C, DUSP5, DYNC1LI1, OLFM3, FAM184B, GTPBP6, ATP2A3, RAB3D, HSPA14, COL13A1, TRIM16, RNASEK, EEFSEC, EIF5A, RRAGD, SLC35C1, FAM78B, THYN1, HOMER3,
AGO1, MANEAL, CKB, DRAP1, STK17B, CHST8, B3GNT8, DBH, LRTM2, BDNF, PPT2, SHMT1, ATP6AP2, SLC5A1, LRFN4, DNER, CCDC74A, CACNG7, CYTH3, LGI4, NGFR, NPR1, ATL2, TRAF7, CPNE2,
ZDHHC14, MAPK8IP2, PLBD2, STK11, WWP1, AFF1, CSAD, EIF5AL1, AKR1B1, BTBD10, PRRT3, DEXI, GPR3, TMED4, NANS, LIMK2, CAMK2B, NRK, FRMD5, SEMA6A, INPP1, ROR1, PCBP1, IDH3B, TRPC3,
CYSTM1, PIP5K1B, ACD, NPTN, PLEKHO2, PRKCZ, CISD1, CACNA1G, FOXK1, MCFD2, MAN1A1, PPTC7, MSX2, PRKCG, KCNAB1, RORC, CASQ2, CNTNAP5, FDFT1, PACSIN1, MANSC1, PSME3IP1, IER3, TSPAN11, SNRPN,
XKR8, DDA1, GBA2, TMEM109, MACROH2A1, EVI5L, LRRC39, B4GALNT1, RAB11FIP5, JDP2, DUSP4, GSKIP, UNC13C, IMPA1, NUDC, GABRB2, SLC7A10, PRKCD, DESI1, ACTBL2, FSD1, OXCT1, COX7A2P2, ATP5PD, SLC16A11,
DMAC2, KLHL4, MARK1, ORAI3, HSBP1L1, ATG9A, RSPRY1, RPS6KC1, LRRC49, STOML2, SERINC1, EHBP1L1, SORL1, GPAA1, STUM, KCNG4, IGFBP5, ECM1, SLC12A4, ZFTA, HES1, SLC2A6, UGDH, TMEM158, B3GALNT2,
TMEM132C, KCNV2, TEX261, NDUFS8, RAPGEF4, WRAP73, TPRG1L, CASP12, ELOVL2, YWHAG, YPEL5, KIF3C, UBE2G2, KCND3, DUSP10, PPP1R16B, GPRC5B, ENG, STAC, GNAO1, CASZ1, PCYT2, RAB1B, SELENOS, PCP4,
PAK1, CSDC2, TOR4A, RMND5B, KANK1, SYT9, SPX, HIPK4, ELAVL3, DIRAS2, NDUFA9, GRK2, H2AJ, FHOD3, COPS9, TINF2, DENND3, MAPRE3, NR1H2, PLEKHG5, CTSL, MVD, NPAS4, PHOSPHO1, LARP1,
TMEM237, CCNO, LRFN5, GDE1, LPCAT4, SAMD8, MT-CYB, PSD, HDLBP, MMD, PKP2, COX5B, CDK14, ARMH4, MAP6, LRRC73, TMPRSS3, OTOA, SHANK3, PPP2CB, ATP5MC1, TRMT1, NDST1, PLXNA3, HOATZ,
S100A6, NAT8, ZSWIM5, COL5A1, LPGAT1, SLC6A17, MSMO1, TJP2, LGR5, PCDHA3, NDUFA13, ZNF804A, PCYOX1L, STRN3, CEP76, CHST2, ARF3, KCNAB2, CERK, ALKBH7, FZR1, WDR24, BCAR1, FADS6, SEC22B,
CPEB1, SBK1, RBMS1, INSYN1, NDUFA7, ATP5F1D, CYCS, NCBP2AS2, ACTL10, ARHGEF19, NDUFV1, PDE9A, IP6K2, UNC13D, PCDHGC3, LRRTM3, CLCN2, KCNJ9, FKBP1C, CDK16, SEM1, LYN, UQCR10, RHOBTB2, COX7C,
WFS1, MMP20, FUT2BP, RAP1GAP2, PHF1, SMYD2, SLC12A8, TMEM9, FAM81A, PPP2R2C, CNIH2, RHEB, ACTR3, LMTK3, ADAM23, DNAJC4, GABRA1, SLC22A15, SLC25A23, HIPK2, FBXO46, PGBD5, PEBP1, LGR6, ATP6V1F,
KCNIP4, BNC2, INPP4A, TFG, POGK, XK, FNDC5, RANGRF, CALM3, KCNQ4, NUCB1, FNDC4, KIAA1217, ELMO2, MFSD12, ABCB9, TMEM191C, GLDC, GSTO1, CACNB4, AJAP1, TOM1L1, LSS, CHDH, TADA3,
ANKRD54, DMD, KIF5A, MPC2, LAYN, RMDN3, PPP3R1, IFT122, ESRRA, FBXO41, TRNP1, RAB4B, SLC1A3, MRPS26, CDKN2D, NME1-NME2, ABHD8, RPL38, RAB34, UTS2, SYT7, FRMPD3, UNC5D, LGALSL, ZNF664,
SELENOH, ANKRD34A, GRB7, TNFRSF21, PFKL, CASKIN1, LRRFIP1, STAU2, FBXO27, SPCS1, TEX264, EFNA3, ACSL4, SEL1L, SLC35F4, ZMIZ2, UBL4A, MYDGF, RBFOX1, IRF2BPL, ARHGAP20, YIF1B, GAD1, CA9, DGKH,
SEPTIN11, ARAP1, SPG7, UBE2QL1, TUBB2A, MYH10, SERF1A, AUH, CA7, PSD2, PELO, RNASEH2A, STRIP2, FAM222A, NOMO1, TRIM9, AGAP3, TUSC2, PITPNM1, BBLN, PIGS, LPIN2, GRM7, NDUFA1, ORAI2,
CBR3, STMN2, MTFR1L, ANTKMT, RREB1, ST8SIA5, SEC22C, CXCL12, LRAT, PLEKHA3, KLHL22, KCTD12, ID2, FAAP100, BEND6, IQCJ-SCHIP1, NYAP1, LRRN2, ASTN2, VCF1, GNAQ, LRRC24, TRIM16L, RPS17, TMEM25,
ALKBH6, COQ8B, GLCE, SERP2, KCNH2, AMOT, MRPL57, SLC32A1, YAF2, TRIM17, NLGN2, CCL21, SCN2B, USP50, ANO3, EFNB2, REX1BD, ETV6, UBB, HINT1, TACC1, COQ8A, MED31, FAM131A, RHBDF1,
UBXN6, SPTAN1, NOMO2, HACL2, MDFI, STUB1, EEPD1, CTPS1, LHPP, FLCN, MBNL3, RGS7BP, FBXL19, DOHH, TRAPPC9, BICDL1, AGFG2, COX7A2, KCNMB4, TMEM102, KRT1, ATP5F1E, LSM6, LINGO3, PLCD3,
VWA8, POLR2J, CLEC16A, TTC9B, PCDHB5, GP1BB, HTR1B, SYNJ2, VAC14, EBF1, ACTR1B, CPNE8, COX6A1, ARHGAP31, SREBF2, NCAPH2, IRS1, DENND5A, SPRYD3, RACGAP1, PLEKHJ1, MAPKAP1, LMO7, EGR4, TMEM38A,
MAN2A2, ATP1B1, RAB5IF, MED25, TRIM8, PLEKHD1, SRL, DACH1, EGLN2, ACTG1, BFAR, CCDC107, B3GLCT, SHC3, TMEM151B, NR0B2, KCNJ16, COL5A3, CSNK1G2, N4BP3, DPM2, ENTPD3, LASP1, B4GAT1, ZNF467,
CCT5, LY6K, TMEM191B, CHSY1, TTLL12, PDE7B, THEM6, CORO2B, KITLG, SELENOW, VWA5B2, FAM174B, SLC39A10, MIDN, DCAF11, FBH1, SUSD4, ZFR2, BAIAP2, HDC, CEP72, LMAN2, WDR13, ITPR1, B3GNT2,
FBXL15, ESPN, STEAP2, NMUR1, KSR2, CHRNB2, RIMS4, MID1, RNF166, CAMKK2, PHACTR2, TMEM50B, PCDHA10, ACBD4, CDC42EP1, DTX1, FZD10-AS1, WSB2, SH3GL2, PTPRZ1, MRPL14, JOSD1, ATG4D, IGFBP6, SNCB,
COX14, POLR2J3, ATXN1L, SHISA6, FRMPD4, AATF, MADD, ARHGEF33, PIGK, SHANK1, SPOUT1, BAG1, KDSR, CLSTN3, FAM13B, TNFRSF10A, KIF3B, CHN2, IPCEF1, CACNG2, SPTBN2, IL18, NDUFB3, PAXBP1, BOD1,
RAVER2, NEDD8, DOLPP1, COXFA4, KMT5A, VTI1B, AMZ1, SERF2, MRPL18, B3GAT3, MBOAT7, KIF5C, WASHC2C, NDUFA6, CDC20, DENND10P1, LMCD1, PCBP4, TUBA4A, SYT6, WDR55, SLC39A1, GAS1, TMEM160, TMCC2,
MLF2, STMN3, AAR2, WIZ, JPH3, RASD2, HIGD2A, SESTD1, PLEKHO1, MTHFSD, SULT2B1, CAMK1D, RFLNB, COX5A, NOMO3, MARCHF4, AUTS2, SLC25A25, SUMO2, CACNG8, BCL11A, TNPO2, CREBL2, ANK1, TESK1,
SEMA7A, ST6GALNAC4, GPS1, CTXND1, COL18A1, CHMP4BP1, OSBP2, FAM168B, ELMOD1, PGP, GRHL1, DHX30, HRH3, SQLE, MON1B, B4GALT5, SHC4, PLXDC2, AEN, DYNLRB1, BAG5, RASSF7, ICMT, KCTD2, SUMF1,
GMPPA, ZYX, OPA3, SNAP25, RAI14, TMEM64, TNRC18, GSK3A, MGRN1, ATP10D, ACOT1, THAP12, DLG4, TMEM240, AGPAT1, CCDC28B, UQCRHL, SNX21, FKRP, PIH1D1, GAB2, BAP1, NDUFB7, MT-ND4, TLK1,
ZBTB12, R3HDM4, BIN1, SEPTIN3, GCHFR, UBE2E2, PLCB4, PSMC1, VAMP1, VSIG10, AHCY, TMA7B, TECR, ATP1A3, PGRMC2, MTTP, FEM1C, CCDC148, LLPH, SEZ6L2, RNF157, TMEM184B, SLC45A1, DCTPP1, CORO1A,
PAQR9, PTPN9, POLR3K, RNF145, PARD6A, GABRA4, PCDHA13, RTEL1, CRKL, FASTK, IFNGR2, HIF1AN, IGLON5, RAB1C, FURIN, ST3GAL2, CLCN1, DGKG, DUSP15, SH2B1, CLSTN2, ELOVL6, USP3, NPTX2, KCNIP1,
NECAB3, MYO1B, CCDC106, TSEN34, ACVR1C, SOWAHB, NEK2, ANK2, JMJD8, DLG3, CYC1, PGR, IMPG2, SEPTIN5, RBFOX3, MYO5A, PPP1R9B, CALB1, AP2B1, B4GALT2, HSPB3, PCDHGA5, GAB4, CABP7, PDXP,
PLXDC1, TLE5, OGFOD2, ANKMY2, AARS2, PKP3, HRCT1, MAP2K2, ATP6V0E2, PRKG1, TLNRD1, ZNF428, MAGED1, DLGAP4, ACOT7, HRAS, EMC7, FOXQ1, SLC41A3, NFE2L1, CDS1, VPS45, TIMP4, COX8A, NSG1,
PCP2, PLEKHM2, NDP, BEAN1, CHMP1A, PSMB7, TMEM200B, SLC12A6, SLC16A9, TMEM255A, DUSP6, SCAP, NEURL4, MRPS21, PCDHGC4, MIPOL1, TUBA8, RDH11, IPO5, ZDHHC5, HCFC1R1, DOC2B, MYCLP1, ERF, PARVA,
EPOR, S1PR2, QARS1, OPN3, ZNF385A, WWTR1, ERCC2, VASP, ATP5MC3, ERG28, CCDC50, ATN1, ARL8A, KCNA6, DRC4, MTHFR, TIMM8B, CSPG5, UQCRH, GLI1, LHX5, TM2D3, DALRD3, RORA, RASGEF1A,
AEBP2, NKIRAS1, OLFM2, RNH1, PDZPH1P, ACYP1, MAP7D2, PPP1R37, DPP3, STAMBPL1, FGF11, ABHD6, PLVAP, NR2F6, SLCO4A1, PRELID1, DRG2, EEF1AKMT1, ADPRHL1, ZDHHC18, RASGRP1, GABBR2, GSTM1, BMP8A, HEATR5A,
TMEM94, VCPKMT, KCNC1, PIGT, ATP5IF1, RBBP7, PPP4R4, PVALB, GABBR1, SLC5A11, DDX54, PCDHA11, NUP93, MYCL, DHCR7, FAM220BP, EXOC6B, WASHC2A, USP6NL, TIMM23, GLB1, TMEM41A, USP46, TLCD3B, ARAP2,
CEP19, TMEM11, PPP3CA, SLC16A14, LRPPRC, FAM181B, SNURF, LHX1, TMEM35A, NPTXR, NELL1, TSPAN13, SPTBN4, AAGAB, POLR2J2, MRPL53, ANXA11, ITGB1BP1, ITM2B, SCHIP1, SCD, ZNF346, DHRS11, GPAT2, ETV5,
TTLL5, CDK5, CACNA2D2, CLPB, EBF2, KANK4, MYO10, SAC3D1, POM121, ING2, RRAD, RABGEF1, CREB3L1, SYT2, FDPS, ERGIC1, YBX2, TAF9, SMIM13, NPDC1, PLPP1, EFHD2, DEPDC5, BAD, LDHD,
SRGAP1, TPRA1, PALM2AKAP2, AP1AR, MGARP, DYNLL2, CPNE9, TRAFD1, RAB40C, PPP1R1B, KALRN, FMNL1, RASSF3, EPN3, ZBTB7B, B3GNT5, UBE2F, TSC22D1, GTF2F2, RPL18, DBNDD1, TOMM40, ENTPD6, IL20RB, SLC27A4,
SMAD6, KIFAP3, DGKZ, BOD1L2

Study: GSE114815
